Set: Genes Changed In Pons Of 18 Week Old WT Mice Vs Atxn 1 154Q/2Q Mice Both Treated With Vehicle GSE114674
Species: Mus musculus
Database: Enrichr library HDSigDB Mouse 2021
Study: GSE114674
Set type: gene signatures collected for Huntington's disease research
Resource: https://www.hdinhd.org/

Genes (54):
Wdr72, Thyn1, Fat3, Cartpt, Mycbp, Cit, Prag1, Apoo, Zfhx2, Tmem220, Prps2, Cdh22, Shc3, Tmem59, Nptx2, Pon2, Kcnc1, Gpam, Slc15a2, Kif5a, Cdkn1c, Uqcrb, Dok3, Kif21b, Hmgn5,
Ggh, Nt5c1a, Nectin1, Nkain1, Pts, Syn3, Notch3, Atg4a-ps, Dok6, Slc6a6, Ctnnal1, Trappc6b, Adarb2, Igsf21, Mtss2, Oprm1, Ift74, Gtf2f2, Cdyl2, Hipk2, Tbc1d16, Prkcq, Larp1b, Acadm, Dchs2,
Pdia3, Cab39l, Cdc42ep4, Cul4b
